# Hif-1 Tet3 Redistribute 5-Hydroxymethylcytosine GSE142867 1

Organism: Homo sapiens
Source: Enrichr library RNAseq Automatic GEO Signatures Human
Set type: genes differentially expressed between conditions of a GEO RNA-seq study

Up-regulated or higher (250):
USP9Y, TSHZ1, FGF23, ARL17A, C17orf67, PTGIS, CRYBG1, MCOLN3, DLK2, NPIPA8, GOLGA8O, PTGS2, ZBTB8A, CRLF2, ITGB8, MAFB, SLAMF7, DDX25, PRKY, RNF17, CLIP2, RBM3, PLA2G7, DNAJB11, OSBPL10,
LRRC8C, CCDC107, RPL7P46, AC016708.2, RP11-85G20.2, CSTL1, RP11-977G19.10, RGPD5, RP11-745O10.4, DDX11L9, HLA-DQB1, SLC1A6, FAM9C, ZNF219, TMSB4Y, MT-CO2, CD163, PKD2L2, ARMC5, EMP1, AMER3, ZCCHC14, MIXL1, MTND2P12, NR5A2,
LUZP2, RNF126, TLR7, NOG, HSPA9P1, C22orf23, MT-ATP8, ZNF366, FMOD, IL6R, PRR9, MCF2L, OTULINL, RANBP2, AL354828.2, ERF, HBEGF, CYP4V2, CRIM1, CHKB-CPT1B, ZACN, DFFBP1, BMI1, RASSF9, PTCHD1,
RSPH4A, RP1-34L19.1, GPA33, MARCKS, RPS4Y1, RPL23AP42, UBTD1, GPR75, SLC7A6, PLGLB2, GPS2P1, ATXN1, SLC38A2, TXLNGY, TBC1D9, RP5-994D16.12, IGF1, UBXN2A, IER3, RASAL2, KLB, SPDYE15, BAMBI, ST18, CLIP1,
CD160, KCNA3, ADAT3, SPAG1, KCNQ1, ABCA8, DUSP4, SCNN1A, ADAP2, CNTNAP3B, DAAM2, HPGD, OBSCN-AS1, ADAM3A, PSMD10P1, SH3D19, AC004057.1, ITK, EOGT, ANKRD33B, CCL3, AL513122.1, HLA-DRB5, TMEM105, EEF1A1P30,
RND2, UTY, CSNK1G2, RPL13P12, ADAP1, SLC7A5P1, PITPNM1, CNBD2, RPL36AP15, MT-ND2, GPR183, OAS1, AL136097.1, GAS7, ZNF689, CNN1, CDK11A, EGR3, SAMHD1, MPEG1, GPRIN3, TRIM8, LRP12, GVQW1, LACC1,
LAX1, MT-ATP6, CFAP221, MS4A2, PAX8, STMND1, DDX3Y, ZFY, DENND5B, SFPQ, DENND1B, ZNF428, CLEC7A, SMG1P5, PHACTR4, GOLPH3, FBXO27, FAM222A, RP11-468E2.2, MT-CYB, PAK3, PPP2CA, OR7E94P, RP1-179N16.3, SPIRE1,
F8A3, DOCK4, RPL17-C18orf32, KCNG1, TRPM6, RP11-33O4.2, RP11-497H16.5, KLRG1, AVPR2, NDST3, S100B, PLEKHA6, RANBP9, RASSF8, MSRA, CDRT4, CRTAM, ZNF483, ZNF598, RIN2, CTC-575D19.1, EPB41L3, SLCO1A2, TMEM45B, TTC39B,
POMZP3, MTATP6P1, AC244489.1, MTCO3P12, PEX5L, SLC8A1, ZNF618, RP11-309L24.4, HLA-H, LRAT, RP11-692N5.2, HEG1, SIGLEC9, ZBTB2, CH17-431G21.1, DGCR5, ZCCHC18, SIPA1L1, RP11-756P10.3, RP11-15J10.1, MARK2P8, GUSBP3, TNRC18, SLC2A6, ABHD1,
ZNF716, ZNF787, CTD-2576F9.1, RPL10P15, PAFAH1B2, MAP7D1, RP11-229P13.2, KDM5D, LITAF, ACTBP6, TTC16, CCNYL1, CADM1, HGSNAT, SOCS2, U2AF1, EIF1AY, RGL1, POTEI, ANKLE2, ABI3, RAPH1, TSPAN33, USF3, NFKBIB

Down-regulated or lower (250):
ABCC3 AC007192.4 AC010468.1 AC025335.1 AC027612.6 ACAD10 ACTMAP AK4 AKR7A2 ALDH6A1 ALDOA ALDOC AMT ANGPTL4 ANKRD24 ANO7 APOC4-APOC2 ARAP1 ARLN B3GALNT1 B9D1 BBS4 BCAN BCKDHA BEND3P1
BNIP3 BNIP3P1 BOLA1 BTK C11orf65 C1QTNF6 C4A C4B CCDC28B CCR3 CD80 CDHR1 CDKL3 CEACAM6 CH17-258A22.4 CIART CLMB CLTCL1 COLGALT2 CPS1 CR1 CR2 CSPG5 CTB-52I2.4 CTC-435M10.3
CTD-2331H12.5 CTD-2518G19.1 CYP11A1 DARS1 DEGS2 DNAAF3 DNAH11 DNAL4 DPCD DPP4 DPYSL4 DYSF EGLN1 EGLN3 EIF4EBP3 ENO2 EXO5 F8 FAM162A FAM178B FAM86B2 FAM86FP FAN1 FBLN2 FCGR2B
FCGR2C FCRLB FGF11 FGFR3 FLT4 FMO4 FPGT FTL FUZ GAPDH GAPDHP1 GBE1 GCHFR GGT1 GNL3LP1 GOLGA2P5 GOLGA8VP GPI GPR160 GPR63 GRK6P1 GSTA4 GSTM5 GYS1 HAL
HBBP1 HBZ HEMK1 HMGCL HNRNPA1P61 HS6ST3 HSD11B2 HSD3B7 HSPA7 HTRA3 IFI27L2 IFT56 IGFBP4 IL10RB INF2 JPH2 JRKL KDM4B KRT10-AS1 LDHA LDHAP3 LDHAP4 LDHAP5 LDHAP7 LINC03040
LMAN2L LPIN3 MAMDC4 MAMSTR MESP1 METTL27 MFAP4 MORN4 MSRB2 MT1E MT1G MT1H MTHFSD MTMR11 MYCBPAP NCKIPSD NDRG1 NEO1 NFATC4 NPHP4 NUDT16L2P NUDT2 NXF3 ORAI3 OSGIN1
OXSM OXSR1 P4HA1 P4HA2 PAIP2B PCSK6 PCYOX1L PDK1 PDK3 PFKFB4 PFKL PFKP PGK1 PHKA1 PHKA2 PIM2 PKP1 PLCXD1 PLEKHA4 PLEKHG4 PLOD1 PNCK PNPLA4 PPFIA4 PPP1R3C
PRELID2 PRRT4 PRSS36 PTPRVP RAB24 RAPGEF4 RASSF7 RFK RGS16 RIMKLBP2 RP11-123K3.4 RP11-134G8.6 RP11-159D12.5 RP11-169K16.8 RP11-3J10.7 RP11-562I5.1 RP11-96L14.7 RP4-539M6.19 RP4-583P15.14 RPL3P4 RPL7AP11 RPP25L RPSA RPSAP14 SDHAP3
SEC61G SHB SLC16A3 SMAD6 SNAPC3 SOD1P3 SPINT2 STC2 STK36 STX1B SULF2 SULT1A4 TCAF1P1 TCF15 TDRKH THAP8 TMEM107 TMEM141 TMEM265 TPCN1 TPI1 TRIM17 TUBAP2 TUT1 UGT2B7
VAV2 VEGFA VLDLR XXBAC-BPG32J3.20 XYLT2 ZFP62 ZNF133 ZNF160 ZNF181 ZNF197 ZNF229 ZNF28 ZNF404 ZNF501 ZNF525 ZNF530 ZNF559 ZNF559-ZNF177 ZNF577 ZNF585B ZNF717 ZNF718 ZNF780A ZNF808 ZNF841

Study: GSE142867
